CPC014 VCAP 24H-hy-11005-10.0
Homo sapiens, Enrichr library LINCS L1000 Chem Pert

Set type: genes differentially expressed after treatment with a drug or compound
Resource: https://clue.io/

Up-regulated or higher (57):
AAGAB ADAMTS8 ADCY1 ADCYAP1 AKIRIN2-AS1 AKR1A1 ALDH2 ALOX5AP APIP APOE ARHGAP19 ARHGAP22 ASPN ATP2B1 ATP5MJ ATP6V0E1 BMP1 CACNG4 CACNG5 CCDC144A CCDC22 CHRM5 CLDN8 CLEC4A CREBBP
CRYZ CYP2R1 DPYSL4 DTNA DYNC1LI2 ECHS1 ELAVL1 ESR1 ETV2 GGCX GYG2 HAVCR1 HAX1 HBB HTR5A IDH3A IL17RC ITGB5 NPAS1 NRSN2 NRTN P2RY14 P2RY2 PKP3 PLS1
RBCK1 STK10 TPI1 USP22 WASHC3 XBP1 ZNF329

Down-regulated or lower (73):
FKBP4, CTTN, EML3, RPL39L, HMGCR, BRCA2, ATXN7L1, ARL1, RRP8, PAICS, AMH, MYL9, HAUS6, ADRB1, CNOT4, HLA-DRA, ABHD2, SMNDC1, EED, PRKACA, ATP6V1D, DMAC2, GNA11, CIAO3, ASGR2,
NUP160, ASIC3, KDSR, ATP2C1, CRK, CALM3, DRD3, ASH1L, LAGE3, DNAJC9, CDC6, HGF, JADE2, ADAM5, C7, ASTN1, MISP, MSH6, PTPRK, ADGRE3, GUCY1A2, EP300, C19orf53, DPP6, EFHD1,
BCL6, ZMYM2, ANKHD1, FBXW2, CHRNA4, DUSP3, IL1B, CRISP3, TPD52L2, CLK4, FOLH1, ARF1, AMD1, MBNL2, CHMP6, TRIB1, CAPN2, RFX5, AMBRA1, GH1, LYRM1, TGFBR2, DGKA
